Gene list: NAMPT
Species: Homo sapiens
Database: Harmonizome dataset LINCS L1000 CMAP CRISPR Knockout Consensus Signatures
Description: nicotinamide phosphoribosyltransferase. This gene encodes a protein that catalyzes the condensation of nicotinamide with 5-phosphoribosyl-1-pyrophosphate to yield nicotinamide mononucleotide, one step in the biosynthesis of nicotinamide adenine dinucleotide. The protein belongs to the nicotinic acid phosphoribosyltransferase (NAPRTase) family and is thought to be involved in many important biological processes, including metabolism, stress response and aging. This gene has a pseudogene on chromosome 10. [provided by RefSeq, Feb 2011] (NCBI Entrez Gene Database, 10135)
Link: https://ncbi.nlm.nih.gov/gene/10135
Set type: gene perturbation
Association: gene-gene associations by differential expression of gene A following perturbation of gene B
Measurement: gene expression by L1000 assay

Increased expression (249):
CD200 LEF1 HLA-DRA SRPX AREG TFF3 COQ8A BAMBI SFRP1 SRGN SPARCL1 CD93 XIC HS2ST1 ALDH1A2 IGFBP2 ALCAM IL1R1 MAGEA3 FAM171A1 LRIG1 GAS1 MAB21L2 PDGFA F13A1
HBB ANPEP COL6A3 MYB GJA1 DCK CLIC5 CD74 CDC20 SEL1L APOD PEA15 CYTL1 XPNPEP1 PDIA3 ZW10 MMP11 NIPSNAP2 IGFBP4 BCAT1 LMNB1 TOMM34 ADD3 WT1 ADGRA3
CSF2RB TFF1 SLC19A2 FERMT2 FAR2 OLFM4 HLA-DRB1 HADHA HLA-DPA1 RARRES1 NUDT9 JCHAIN RAD23B EED SLC35A3 SLC26A3 TIMP3 COLEC12 SVIL SOAT1 GAB2 CGRRF1 PLTP PDZRN3 HEY1
LAPTM5 CCND2 MMP12 THBS1 LTBP1 SCNN1A CLEC2B CCNA2 ASCL1 C7 STXBP6 KRT20 RGS1 INSIG1 PITX3 MPO TIE1 TSPYL4 CRH CDH1 HIGD1A HMG20B EPB41L4B XBP1 ST18
HLX SCUBE2 TCF4 PRPF4 EIF2S1 SAMSN1 RGS10 GREB1 COL4A2 PTGIS CD99 LGR5 NLRP2 CTNNAL1 CLGN H1-0 POSTN EIF4E PDHX LXN CXCL12 FTO SAR1B CD53 GTF2E1
SLC35E3 MEIS1 CYCS COL5A1 ACTA2 NCAPD2 PRDX6 COPS4 APIP SIAH2 DCUN1D4 DLX2 ERLIN2 MAL NR2F1 MED7 IL33R WIPI1 CLNS1A GPNMB AQP1 NAT1 ZCCHC10 NARS2 SPINK4
DDX10 COL6A2 EAPP TCF21 ABHD10 ESR1 RSBN1 SLC20A1 MAGEA12 TJP2 GABARAPL2 CA2 LUM NR5A2 CAB39 MT1F CPVL PTP4A1 UQCRC2 HSD11B1 RUBCNL PDCD4 SCG5 CYFIP1 NEK4
LSM6 TBPL1 NCAPD3 ALDH1A3 PSMA6 PDGFRA POGLUT2 RCN2 PER1 MUC2 SLC5A6 HCLS1 MED6 LYVE1 CD59 TM6SF1 KLK6 ISLR THAP1 SLC27A3 ELK3 CHN2 CDH5 NPR1 MT1G
CLDND1 EPYC SPOP ADAMTS1 ALG8 PMP22 UBE2E1 CTSS UAP1 UBE2E3 SOX17 EVI2A TTC19 CCNC SLC39A6 DDHD2 GOT2 HPGD TTC33 COL15A1 BNIP3L MSMO1 HOXB2 PNMA8A PSAT1
MINPP1 THAP12 PMEL TFPI2 MDM2 KIFAP3 HMGCR PDLIM3 RNASE6 LEFTY1 CASP1 LPXN SLC15A2 ALOX5 IGF1 OSBPL11 ELOVL5 CD209 CEL ARL3 PLPBP CDH17 TDP1 C1QB

Decreased expression (249):
HSPA1A PLK2 SULT1C2 RBPMS GPX3 CA12 ITPR3 RBM34 BMP2 H2BC12 ALDH2 MET CP LTF PDZK1IP1 LIMCH1 FGF13 SMAD3 PLAAT3 CYBA TNIK PPFIBP2 LPCAT1 AKR1C2 ENAH
LBH GDPD5 H2BC5 EXT1 MGLL SLC1A1 VGLL4 CAV2 GPRC5A ADM CXCL5 CRLF1 CTSE ABCC3 RNPS1 FIS1 NME3 IFI27 ACOX2 IFI44L MALL VNN1 CD44 SMAD7 HSPB8
AMIGO2 RCAN2 SERPINB1 C2CD2 MTA1 GOLGA8A TXLNA AKR1B10 ANKRD10 TGFA EPS8 NELL2 PGC SHB KLF2 SFN DCLK1 AKR1C1 ZBTB20 HOXC10 ANGPTL4 BMP4 INAVA S100A11 NSUN5P1
TRIP6 SORBS2 DUSP3 AHNAK2 ISG15 ALDH3A1 DGKD AGR2 KDM5D GPR88 GADD45A AIM2 ABLIM1 DNAJB1 BRD2 RPS4Y1 KAZN CFB C4BPA CALR PNMA2 VEGFA KRT13 LYN KRT7
ASS1 RNF128 TPD52L1 MVP GNA11 NPIPB3 BHMT2 ST3GAL5 TRIM14 SOWAHC STK26 MAN1C1 CRIP1 GATM LYST NDRG1 TESC S100P DENND2D CCL20 PHLDA2 FTH1 MYO6 STAT6 CTSH
SKIC2 ADGRG2 TLN1 PRKCZ HMOX1 EEIG1 CLU S100A10 HERC6 SEL1L3 CLEC3B ABCC5 FAM117A ZMYM2 PARP12 UCHL1 AKR1B1 PLIN2 VLDLR PLAAT4 AGAP1 SLC75A1 ERBB3 MMP1 FLRT3
TNIP1 TUBA4A BTF3P11 ID2 PARP4 TCTA CD151 RETREG1 MMP7 SPOCK1 ANXA2 IFIT1 RFX5 SPATA20 CAPRIN2 HDAC9 SDC1 KRT6A DYNC1LI2 GALNT14 DPYSL2 SLC18A1 WEE1 HACD3 TGFB1
TSPO SERPINA3 PAEP POR LUC7L3 SETD5 TNFRSF25 ADCY9 CSTB CD320 CRABP2 ABHD6 IL32 PGBD5 VPS37B AZGP1 ARPC1B KRAS GGT1 NUP210 EPHX1 CNOT4 FOLR1 PENK MXRA7
HOOK2 SERPINA5 ITGA3 EZR PTHLH NVL ANXA2P2 NCDN ANK3 SLC35D1 AQP3 HSP90B2P CD58 GRHPR GSTP1 IFITM3 SIK1 DDX3Y MN1 IRAK1 H2BC9 ABCB6 PLPP2 TENM1 PLXND1
P2RX5 TNFAIP2 HOMER3 FHL1 TPSAB1 MAST4 GSR PRODH CUX1 CCN3 SPINK2 IPO13 NAP1L4 DPP4 TNFRSF12A GPRC5C H2AC6 TENT5A EPHA2 CTSA UBR4 IL6R OAS3 PMM2
